Organism: Homo sapiens
Source: Enrichr library LINCS L1000 Chem Pert
Set type: genes differentially expressed after treatment with a drug or compound
Resource: https://clue.io/

Up-regulated or higher (30):
- EPS15 (epidermal growth factor receptor pathway substrate 15)
- CPNE6 (copine 6)
- HSPA13 (heat shock protein family A (Hsp70) member 13)
- CREB3L1 (cAMP responsive element binding protein 3 like 1)
- NFX1 (nuclear transcription factor, X-box binding 1)
- NR0B2 (nuclear receptor subfamily 0 group B member 2)
- PTPRA (protein tyrosine phosphatase receptor type A)
- CYP1A2 (cytochrome P450 family 1 subfamily A member 2)
- ECHDC1 (ethylmalonyl-CoA decarboxylase 1)
- BAZ2A (bromodomain adjacent to zinc finger domain 2A)
- ATF7IP (activating transcription factor 7 interacting protein)
- BRAP (BRCA1 associated protein)
- NTRK2 (neurotrophic receptor tyrosine kinase 2)
- ABCC3 (ATP binding cassette subfamily C member 3)
- NR0B1 (nuclear receptor subfamily 0 group B member 1)
- ATG9A (autophagy related 9A)
- ARAP2 (ArfGAP with RhoGAP domain, ankyrin repeat and PH domain 2)
- CHD3 (chromodomain helicase DNA binding protein 3)
- NPBWR2 (neuropeptides B and W receptor 2)
- APOBEC3A (apolipoprotein B mRNA editing enzyme catalytic subunit 3A)
- CD320 (CD320 molecule)
- DSP (desmoplakin)
- BCL6 (BCL6 transcription repressor)
- BDH2 (3-hydroxybutyrate dehydrogenase 2)
- APOBEC3B (apolipoprotein B mRNA editing enzyme catalytic subunit 3B)
- BTK (Bruton tyrosine kinase)
- ELK4 (ETS transcription factor ELK4)
- EID1 (EP300 interacting inhibitor of differentiation 1)
- TLE1 (TLE family member 1, transcriptional corepressor)
- ABHD2 (abhydrolase domain containing 2, acylglycerol lipase)

Down-regulated or lower (57):
- AGXT (alanine--glyoxylate aminotransferase)
- NPM1 (nucleophosmin 1)
- ST8SIA3 (ST8 alpha-N-acetyl-neuraminide alpha-2,8-sialyltransferase 3)
- TANC2 (tetratricopeptide repeat, ankyrin repeat and coiled-coil containing 2)
- POU5F1P4 (POU class 5 homeobox 1 pseudogene 4)
- RBPJ (recombination signal binding protein for immunoglobulin kappa J region)
- CCDC33 (coiled-coil domain containing 33)
- APOE (apolipoprotein E)
- IVD (isovaleryl-CoA dehydrogenase)
- JAG2 (jagged canonical Notch ligand 2)
- CYP4A11 (cytochrome P450 family 4 subfamily A member 11)
- ARID1A (AT-rich interaction domain 1A)
- GAR1 (GAR1 ribonucleoprotein)
- ENDOU (endonuclease, poly(U) specific)
- GOLGB1 (golgin B1)
- TALDO1 (transaldolase 1)
- GUCY1B1 (guanylate cyclase 1 soluble subunit beta 1)
- RELB (RELB proto-oncogene, NF-kB subunit)
- LPGAT1 (lysophosphatidylglycerol acyltransferase 1)
- SUSD4 (sushi domain containing 4)
- AMOT (angiomotin)
- KRT8P12 (keratin 8 pseudogene 12)
- GABRQ (gamma-aminobutyric acid type A receptor subunit theta)
- ENPP1 (ectonucleotide pyrophosphatase/phosphodiesterase 1)
- RPAIN (RPA interacting protein)
- RTN3 (reticulon 3)
- PRKCI (protein kinase C iota)
- CD7 (CD7 molecule)
- MICALL1 (MICAL like 1)
- CCDC40 (coiled-coil domain 40 molecular ruler complex subunit)
- FEZ2 (fasciculation and elongation protein zeta 2)
- DCP1A (decapping mRNA 1A)
- DMP1 (dentin matrix acidic phosphoprotein 1)
- COL4A3 (collagen type IV alpha 3 chain)
- HUS1 (HUS1 checkpoint clamp component)
- CLCNKB (chloride voltage-gated channel Kb)
- IGFBP1 (insulin like growth factor binding protein 1)
- IGSF3 (immunoglobulin superfamily member 3)
- DDX31 (DEAD-box helicase 31)
- BTBD8 (BTB domain containing 8)
- CDC14B (cell division cycle 14B)
- ATP5PO (ATP synthase peripheral stalk subunit OSCP)
- WDR26 (WD repeat domain 26)
- ATXN2L (ataxin 2 like)
- AAGAB (alpha and gamma adaptin binding protein)
- HUNK (hormonally up-regulated Neu-associated kinase)
- ARHGEF18 (Rho/Rac guanine nucleotide exchange factor 18)
- APRT (adenine phosphoribosyltransferase)
- NOSIP (nitric oxide synthase interacting protein)
- CCL18 (C-C motif chemokine ligand 18)
- GJB3 (gap junction protein beta 3)
- CAPG (capping actin protein, gelsolin like)
- PCMT1 (protein-L-isoaspartate (D-aspartate) O-methyltransferase)
- COPS8 (COP9 signalosome subunit 8)
- TDRD3 (tudor domain containing 3)
- ZNF862 (zinc finger protein 862)
- CYSLTR2 (cysteinyl leukotriene receptor 2)

Gene set: CPC005 A549 6H-sb 203186 hydrochloride-10.0
